Organism: Homo sapiens
Source: Harmonizome dataset LINCS L1000 CMAP Signatures of Differentially Expressed Genes for Small Molecules
Set type: small molecule perturbation
Association: gene-small molecule associations by differential expression of gene following small molecule perturbation
Measurement: gene expression by L1000 assay

Increased expression (21):
1060P11.3, AURKB, BEX4, BMP2, BTG3, CEACAM1, CHAC1, CISD1, CORO1A, CPE, CXCL10, ETS2, IFNAR1, IGKV1-5, MMP10, MMP2, MUC16, PLVAP, SCGB1D2, SLC27A3, TFAP2A

Decreased expression (28):
ADCY1, AKR1C1, AKR1C2, AKR1C3, ALDH1A1, ANKRD10, BASP1, CYP1B1, DST, DUSP10, GCLC, HSPB8, KYNU, LEPR, MYBPC1, NAT1, NQO1, OSR2, PIK3R1, PSD3, RTN2, SERPINA3, TMT1A, TPM1, TRIM16,
VGLL4, WNT5A, ZBTB18

Set: BRD-K56658166_N-[2-(1H-benzimidazol-2-yl)ethyl]-2-(2-bromophenoxy)acetamide_VCAP_6.0_h_10.0_um
